Organism: Homo sapiens
Source: Enrichr library LINCS L1000 Chem Pert
Set type: genes differentially expressed after treatment with a drug or compound
Resource: https://clue.io/

Up-regulated or higher (48):
AP1S1 ARHGAP28 ASMTL BAG3 CCL17 CLIP1 CSK CYP1A2 DHX38 F3 FOXJ3 GRK6 IDUA IGHM IL16 ITGA2B JMJD7 KBTBD11 KCNS3 KIF17 KLHL26 KNG1 LIG3 MDN1 MLEC
MTA1 NPEPL1 NPRL3 NR0B1 NR0B2 NRXN2 NYX PARM1 PDLIM4 PIGF PKLR PPP6R1 PRSS23 REEP4 RENBP RPA1 SERPINA6 SLC29A1 TCP11L1 UBR7 WASHC3 WSB1 ZKSCAN5

Down-regulated or lower (73):
CDK19, LPGAT1, RAB4A, PRKACA, CD6, CENPM, IFI44L, CASP2, HMGCR, CLDN7, ITGB4, HADH, BTK, STX1A, FOS, ATP4A, ILK, ATP6V1C1, CPS1, FAM163A, DEPDC5, CREBBP, WDR83OS, IGF2R, GAPDH,
ZNF586, SLC37A4, DOCK2, CSTF1, REX1BD, WIPI1, DR1, ARHGAP25, ADSS2, PGRMC1, ITGA8, PRB1, HMGCS1, ESR1, DLEC1, KPLCE, CREB1, ABR, PSME3IP1, PIN1, NALF2, DPT, ABLIM1, CCND1, CAB39,
ACADL, DUSP4, CYB5B, ANO10, CIB2, GAR1, RRN3, ABCC8, RAI14, ABCD1, DHRS2, COASY, CCNF, ATP7A, FMO2, DOK4, ATP6V0A2, CNOT8, FFAR2, CNOT3, KHDC4, ALMS1, SLC25A16

Gene list: CPC014 PC3 6H-t018500-10.0
